# CPC009 MCF7 6H-BRD-A82197375-10.0

Organism: Homo sapiens
Source: Enrichr library LINCS L1000 Chem Pert
Set type: genes differentially expressed after treatment with a drug or compound
Resource: https://clue.io/

Up-regulated or higher (69):
AASS ADAP1 AJAP1 ARHGAP28 ASRGL1 ATP2B2 BCLAF1 BMAL1 BNC2 BRCA2 C6orf62 CBLL1 CCKAR CCR9 CDKN2A CLBA1 CPNE6 CRBN CREB1 CTNNAL1 DYNLT3 ECD EFCAB11 EIF1AX EPAS1
ETF1 FBXO7 FBXO9 FERMT2 FLJ42627 FPGS GMFB HLA-DRA IL17RC IMPG2 ITCH KCNK5 KEAP1 MBNL1 MEIS3P1 NCR3 NPHP4 NQO2 OGT OR7A5 PGGT1B PLEKHH3 PLSCR2 PLXDC1 PLXNA1
PRX RFPL2 RFX1 SERPINB13 SERPINB3 SLC22A1 SLC29A1 SLC30A10 SLC38A6 SOD2 SPINK2 SPPL2B SQLE SRC SRGN SRPK3 TLL2 TMEM230 ZXDC

Down-regulated or lower (42):
- MTCL1 (microtubule crosslinking factor 1)
- HDC (histidine decarboxylase)
- KDM3A (lysine demethylase 3A)
- CCDC15 (coiled-coil domain containing 15)
- GCAT (glycine C-acetyltransferase)
- PEG3 (paternally expressed 3)
- SEC23A (SEC23 homolog A, COPII component)
- DDX19A (DEAD-box helicase 19A)
- ARHGAP33 (Rho GTPase activating protein 33)
- ARHGAP12 (Rho GTPase activating protein 12)
- SRCAP (Snf2 related CREBBP activator protein)
- L1TD1 (LINE1 type transposase domain containing 1)
- AAGAB (alpha and gamma adaptin binding protein)
- XPNPEP2 (X-prolyl aminopeptidase 2)
- IPO9 (importin 9)
- PIN1P1 (peptidylprolyl cis/trans isomerase, NIMA-interacting 1 pseudogene 1)
- OR2W1 (olfactory receptor family 2 subfamily W member 1)
- ARHGAP35 (Rho GTPase activating protein 35)
- COPS8 (COP9 signalosome subunit 8)
- OXA1L (OXA1L mitochondrial inner membrane insertase)
- SESN1 (sestrin 1)
- TSKS (testis specific serine kinase substrate)
- INPP1 (inositol polyphosphate-1-phosphatase)
- EN1 (engrailed homeobox 1)
- HUNK (hormonally up-regulated Neu-associated kinase)
- PDIA6 (protein disulfide isomerase family A member 6)
- ITGA6 (integrin subunit alpha 6)
- CYP2A7 (cytochrome P450 family 2 subfamily A member 7)
- L1CAM (L1 cell adhesion molecule)
- ATXN7L1 (ataxin 7 like 1)
- ABHD5 (abhydrolase domain containing 5, lysophosphatidic acid acyltransferase)
- GOLGB1 (golgin B1)
- HESX1 (HESX homeobox 1)
- IGFBP2 (insulin like growth factor binding protein 2)
- EHD1 (EH domain containing 1)
- CHEK1 (checkpoint kinase 1)
- BBIP1 (BBSome interacting protein 1)
- CDK13 (cyclin dependent kinase 13)
- ITGA5 (integrin subunit alpha 5)
- BUB1 (BUB1 mitotic checkpoint serine/threonine kinase)
- KCTD14 (potassium channel tetramerization domain containing 14)
- BCAR3 (BCAR3 adaptor protein, NSP family member)
